# BRD-A41250203_-666_A375_6.0_h_10.0_um

Organism: Homo sapiens
Source: Harmonizome dataset LINCS L1000 CMAP Signatures of Differentially Expressed Genes for Small Molecules
Set type: small molecule perturbation
Association: gene-small molecule associations by differential expression of gene following small molecule perturbation
Measurement: gene expression by L1000 assay

Increased expression (142):
1060P11.3 ABHD3 ADM ANKRD10 ANKRD12 APPBP2 ARC ARID4B ASNS ATF3 ATF4 BAG3 BAMBI BTG2 CA1 CA2 CALML5 CDK5R1 CDKN1A CEBPB CHI3L1 CITED2 CLC CLU COL6A1
CREB3L2 CTH DCN DDIT4 DENND1B DLK1 DMD DNAJB1 DNAJB9 DUSP1 ENPP2 EPAS1 FCGBP FOS FOSB GADD45A GADD45B GATA2 GEM GSE1 GUSBP11 H1-2 H2AC6 H2BC10 H2BC12
H2BC12L H2BC5 H2BC6 H2BC7 H2BC8 H2BC9 H3C10 HBD HEPH HERPUD1 HGF HIC2 HLA-E HMOX1 HSPA1A HSPA5 HSPA6 HSPH1 IER5 IFRD1 IGFBP5 IGHD IGHM IGKC IGKV1-5
IGKV4-1 IGL IGLJ3 IGLL3P IGLV2-23 IGLV3-19 INHBE ISLR ITM2A JCHAIN JUN JUNB KCTD5 KLF10 KLF4 KRT23 LMO4 LY96 MAN1A1 MEG3 MMP11 MS4A12 MT1M MUC16 MUC5B
MZB1 NFIL3 NHERF1 NRCAM NT5E PAPSS2 PDGFRA PMAIP1 POU2AF1 PPM1D PPP1R15A PRG2 RGS16 RGS2 SAT1 SCN3A SERPINA1 SERPINA3 SERPINB9 SERPINF1 SLC2A3 SOD2 SPARCL1 SRGN STMN2
TCF4 TMEM158 TMEM255A TNFAIP3 TRBC1 TSPAN7 TXNIP TXNL4B UGDH VTCN1 XBP1 YPEL5 ZC3HAV1 ZFP36 ZFP36L1 ZG16 ZNF331

Decreased expression (64):
- EREG (epiregulin)
- TFAP2B (transcription factor AP-2 beta)
- GALNT11 (polypeptide N-acetylgalactosaminyltransferase 11)
- AREG (amphiregulin)
- PPARG (peroxisome proliferator activated receptor gamma)
- LAMB3 (laminin subunit beta 3)
- YWHAE (tyrosine 3-monooxygenase/tryptophan 5-monooxygenase activation protein epsilon)
- CCNF (cyclin F)
- AKR1C3 (aldo-keto reductase family 1 member C3)
- NFIB (nuclear factor I B)
- ASPH (aspartate beta-hydroxylase)
- RPS4Y1 (ribosomal protein S4 Y-linked 1)
- CDCA4 (cell division cycle associated 4)
- KRT18 (keratin 18)
- RANBP6 (RAN binding protein 6)
- GPC4 (glypican 4)
- MRPL12 (mitochondrial ribosomal protein L12)
- RRAGA (Ras related GTP binding A)
- S100A2 (S100 calcium binding protein A2)
- FEN1 (flap structure-specific endonuclease 1)
- IMP3 (IMP U3 small nucleolar ribonucleoprotein 3)
- CCNA2 (cyclin A2)
- IGF1R (insulin like growth factor 1 receptor)
- TM4SF1 (transmembrane 4 L six family member 1)
- ADO (2-aminoethanethiol dioxygenase)
- CCND1 (cyclin D1)
- ARPP19 (cAMP regulated phosphoprotein 19)
- GRWD1 (glutamate rich WD repeat containing 1)
- PRSS23 (serine protease 23)
- KLHL9 (kelch like family member 9)
- TMEM223 (transmembrane protein 223)
- PKP4 (plakophilin 4)
- TMEM185B (transmembrane protein 185B)
- RFX5 (regulatory factor X5)
- B3GNT1
- CTBP2 (C-terminal binding protein 2)
- RPP25 (ribonuclease P/MRP subunit p25)
- LSM6 (LSM6 homolog, U6 small nuclear RNA and mRNA degradation associated)
- ADRB2 (adrenoceptor beta 2)
- SCAND1 (SCAN domain containing 1)
- UBE2E3 (ubiquitin conjugating enzyme E2 E3)
- RPS11 (ribosomal protein S11)
- ACP6 (acid phosphatase 6, lysophosphatidic)
- SMAD3 (SMAD family member 3)
- TSPAN8 (tetraspanin 8)
- CCDC85B (coiled-coil domain containing 85B)
- EXOSC4 (exosome component 4)
- MARCKS (myristoylated alanine rich protein kinase C substrate)
- ABHD2 (abhydrolase domain containing 2, acylglycerol lipase)
- MAGEA3 (MAGE family member A3)
- TBC1D16 (TBC1 domain family member 16)
- KRT17 (keratin 17)
- HOXA10 (homeobox A10)
- CD24 (CD24 molecule)
- RRS1 (regulator of ribosome synthesis 1)
- CD59 (CD59 molecule (CD59 blood group))
- TSEN2 (tRNA splicing endonuclease subunit 2)
- NREP (neuronal regeneration related protein)
- BHLHE41 (basic helix-loop-helix family member e41)
- EMG1 (EMG1 N1-specific pseudouridine methyltransferase)
- TXNDC9 (thioredoxin domain containing 9)
- SRSF11 (serine and arginine rich splicing factor 11)
- CDC25B (cell division cycle 25B)
- CNPY2 (canopy FGF signaling regulator 2)
